Organism: Homo sapiens
Source: Harmonizome dataset CM4AI KOLF21J CRISPRi Gene Perturbation Atlas
Set type: gene perturbation
Association: gene-gene perturbation associations by differential expression of gene A following perturbation of gene B
Measurement: gene expression by RNA-seq

Increased expression (225):
GJA8, GLUD2, PCDHGB3, IL5RA, CLEC19A, CXorf65, KCNJ9, SLC22A13, HSD3B7, LRG1, OR2A42, PPBP, COLEC10, GJA3, SIX2, SIX6, LURAP1L, SOX1, CSRP3, MYO7B, MAP3K7CL, ZNF492, TNFSF18, OR52E8, RFPL3,
RNASE7, PRSS21, EN1, NRSN1, DSPP, ZC2HC1B, ASCL3, NLRP6, GGN, CCDC89, ERAP2, FCMR, KCNE4, PRSS36, WNT8B, GNRH2, BFSP2, PGBD4, SPHK1, HES2, STAP1, LANCL3, NTRK2, LRTM3, CXCL13,
KRT80, FIMP1, PKD2L1, APOBEC3A, PROC, TTR, LY6K, GCSAM, MYH7, H1-6, GK3, CIMIP2B, RPS21-DT, LOC124904542, CLEC20A, DNAAF6, MEIOSIN, DEFB131B, AJM1, CBLIF, MAGIX, MS4A5, SMCP, FCER2, ITK,
PTPRC, PRB4, PCDHA6, CAPN14, SECTM1, DPF3, FPR1, OVOL3, TPTE, GDF10, ACE2, PLEK2, VCX3A, RGS21, GLIPR1L2, S100G, CCR8, GJD2, NPFF, USH1G, PRPH, MYH7B, EDN1, RGS8, INSM1,
PRH2, TESPA1, HSD17B13, KLHL6, ITGBL1, ENDOU, PMP2, IGIP, MBOAT4, DEFB135, FBXO39, CABP5, GP1BB, GSC2, BTNL9, VNN2, SERPINA5, VWA7, TF, DNTT, TG, BRDT, EGR2, CALR3, LMOD3,
PSKH2, BCL2A1, TTC16, GLT1D1, KLHDC8A, SIGLEC15, TPSB2, PKDREJ, SMIM17, P2RX7, CEACAM20, LRRC26, GALNTL5, HLA-DQB2, SULT1C3, CFI, IL1B, CD80, HORMAD1, ATP6V0D2, PSMA8, PADI3, PPP1R3A, PHOX2A, ANGPTL7,
ITGAL, SOX30, GPR179, PIK3C2G, EPO, GAS2L2, HSPB9, TBC1D28, LAMB4, FOXF1, MAGEB17, CDCP2, STMND1, RGN, ADAP1, ZNF835, ZNF831, C9orf57, CDH6, HES4, DNMT1, KCNA3, FRMD1, SHOX2, LTB4R,
VPREB3, XPR1, ZXDC, COL14A1, LAIR1, GGACT, ATP2A1, DARS2, ELOVL3, PCOLCE, SYNM, NKD1, DGKK, YRDC, CCDC9, TTC12, TMEM63B, FAM53C, RPL7L1, TAOK2, GPAA1, SPDYE21, FTSJ1, ZNF277, AARS1,
PRPF38B, FOLR1, CST1, RUFY4, RLIM, EXOC3L4, EPN3, PSD2, NR1I3, SNN, RCN1, ARMH3, ZFP42, LSM14A, APH1B, PPP2R2D, LONP2, PSMC3IP, PNPT1, TBCEL, RPL13A, PHLPP1, CDON, PURA, MRPL28

Decreased expression (115):
- TTLL2 (tubulin tyrosine ligase like 2)
- CYP3A43 (cytochrome P450 family 3 subfamily A member 43)
- SLC34A2 (solute carrier family 34 member 2)
- KCNJ8 (potassium inwardly rectifying channel subfamily J member 8)
- LGALS7B (galectin 7B)
- TUBB8 (tubulin beta 8 class VIII)
- LIX1 (limb and CNS expressed 1)
- SP140 (SP140 nuclear body protein)
- S1PR3 (sphingosine-1-phosphate receptor 3)
- AHSG (alpha 2-HS glycoprotein)
- OAS3 (2'-5'-oligoadenylate synthetase 3)
- KIF12 (kinesin family member 12)
- ENPP6 (ectonucleotide pyrophosphatase/phosphodiesterase 6)
- GRIN2C (glutamate ionotropic receptor NMDA type subunit 2C)
- GALR3 (galanin receptor 3)
- SPX (spexin hormone)
- HSBP1L1 (heat shock factor binding protein 1 like 1)
- NMUR2 (neuromedin U receptor 2)
- E2F2 (E2F transcription factor 2)
- ACOT1 (acyl-CoA thioesterase 1)
- CCDC121 (coiled-coil domain containing 121)
- AIFM2 (AIF family member 2, ferroptosis suppressor)
- MAP3K19 (mitogen-activated protein kinase kinase kinase 19)
- NOTO (notochord homeobox)
- MYOCOS (myocilin opposite strand)
- NRIP2 (nuclear receptor interacting protein 2)
- OCM (oncomodulin)
- DNAAF8 (dynein axonemal assembly factor 8)
- HLA-F (major histocompatibility complex, class I, F)
- CLCNKB (chloride voltage-gated channel Kb)
- IGFL4 (IGF like family member 4)
- GIP (gastric inhibitory polypeptide)
- LRRC55 (leucine rich repeat containing 55)
- BTK (Bruton tyrosine kinase)
- ZNF541 (zinc finger protein 541)
- HTR6 (5-hydroxytryptamine receptor 6)
- LRRTM2 (leucine rich repeat transmembrane neuronal 2)
- SLC26A3 (solute carrier family 26 member 3)
- BHLHE40 (basic helix-loop-helix family member e40)
- STOML1 (stomatin like 1)
- CD44 (CD44 molecule (IN blood group))
- TMEM267 (transmembrane protein 267)
- MPZ (myelin protein zero)
- CD86 (CD86 molecule)
- TTLL10 (tubulin tyrosine ligase like 10)
- CPED1 (cadherin like and PC-esterase domain containing 1)
- ZNF221 (zinc finger protein 221)
- KCNE3 (potassium voltage-gated channel subfamily E regulatory subunit 3)
- CHMP1A (charged multivesicular body protein 1A)
- VRK1 (VRK serine/threonine kinase 1)
- RELL2 (RELT like 2)
- NUP58 (nucleoporin 58)
- DNAJC5 (DnaJ heat shock protein family (Hsp40) member C5)
- NDRG2 (NDRG family member 2)
- TULP2 (TUB like protein 2)
- ZNF408 (zinc finger protein 408)
- KTI12 (KTI12 chromatin associated homolog)
- CD70 (CD70 molecule)
- SPAG16 (sperm associated antigen 16)
- PPP1R36 (protein phosphatase 1 regulatory subunit 36)
- SEMA7A (semaphorin 7A (JohnMiltonHagen blood group))
- ZMYM6 (zinc finger MYM-type containing 6)
- PTPRM (protein tyrosine phosphatase receptor type M)
- GLRX3 (glutaredoxin 3)
- HDAC5 (histone deacetylase 5)
- CLEC16A (C-type lectin domain containing 16A)
- STT3B (STT3 oligosaccharyltransferase complex catalytic subunit B)
- FAT1 (FAT atypical cadherin 1)
- PSMD9 (proteasome 26S subunit, non-ATPase 9)
- TMEM126A (transmembrane protein 126A)
- ZDHHC18 (zDHHC palmitoyltransferase 18)
- SLC1A1 (solute carrier family 1 member 1)
- CUL4A (cullin 4A)
- FOXH1 (forkhead box H1)
- ACBD5 (acyl-CoA binding domain containing 5)
- INKA2 (inka box actin regulator 2)
- NCAPG (non-SMC condensin I complex subunit G)
- DOK6 (docking protein 6)
- KPNA6 (karyopherin subunit alpha 6)
- MLLT11 (MLLT11 transcription factor 7 cofactor)
- RAB42 (RAB42, member RAS oncogene family)
- IGSF11 (immunoglobulin superfamily member 11)
- RUNDC3A (RUN domain containing 3A)
- MASP2 (MBL associated serine protease 2)
- SH2D5 (SH2 domain containing 5)
- CFAP221 (cilia and flagella associated protein 221)
- EMC4 (ER membrane protein complex subunit 4)
- DLEC1 (DLEC1 cilia and flagella associated protein)
- RO60 (Ro60, Y RNA binding protein)
- EIF2S2 (eukaryotic translation initiation factor 2 subunit beta)
- SYNE2 (spectrin repeat containing nuclear envelope protein 2)
- CARD14 (caspase recruitment domain family member 14)
- MED30 (mediator complex subunit 30)
- PCGF2 (polycomb group ring finger 2)
- UTP23 (UTP23 small subunit processome component)
- RAB11B (RAB11B, member RAS oncogene family)
- CNTNAP1 (contactin associated protein 1)
- ZNF425 (zinc finger protein 425)
- ASS1 (argininosuccinate synthase 1)
- KIRREL3 (kirre like nephrin family adhesion molecule 3)
- ASIP (agouti signaling protein)
- RBM43 (RNA binding motif protein 43)
- UBP1 (upstream binding protein 1)
- GPS1 (G protein pathway suppressor 1)
- DOK5 (docking protein 5)
- BSG (basigin (Ok blood group))
- CENPO (centromere protein O)
- ZNF346 (zinc finger protein 346)
- FBXO5 (F-box protein 5)
- PTBP2 (polypyrimidine tract binding protein 2)
- PPP2CA (protein phosphatase 2 catalytic subunit alpha)
- DTX1 (deltex E3 ubiquitin ligase 1)
- OLFM1 (olfactomedin 1)
- SLC25A10 (solute carrier family 25 member 10)
- STAU2 (staufen double-stranded RNA binding protein 2)

Gene list: ADD2
adducin 2 (beta). Adducins are heteromeric proteins composed of different subunits referred to as adducin alpha, beta and gamma. The three subunits are encoded by distinct genes and belong to a family of membrane skeletal proteins involved in the assembly of spectrin-actin network in erythrocytes and at sites of cell-cell contact in epithelial tissues. While adducins alpha and gamma are ubiquitously expressed, the expression of adducin beta is restricted to brain and hematopoietic tissues. Adducin, originally purified from human erythrocytes, was found to be a heterodimer of adducins alpha and beta. Polymorphisms resulting in amino acid substitutions in these two subunits have been associated with the regulation of blood pressure in an animal model of hypertension. Heterodimers consisting of alpha and gamma subunits have also been described. Structurally, each subunit is comprised of two distinct domains. The amino-terminal region is protease resistant and globular in shape, while the carboxy-terminal region is protease sensitive. The latter contains multiple phosphorylation sites for protein kinase C, the binding site for calmodulin, and is required for association with spectrin and actin. Alternatively spliced transcript variants have been described. [provided by RefSeq, Jun 2010] (NCBI Entrez Gene Database, 119)
